Organism: Homo sapiens
Source: Harmonizome dataset PerturbAtlas Signatures of Differentially Expressed Genes for Gene Perturbations
Set type: gene perturbation
Association: gene-gene perturbation associations by differential expression of gene A following perturbation of gene B
Measurement: gene expression by RNA-seq

Increased expression (100):
TUBA1C, GRPR, MAGEB17, MME, SSC4D, CRYAB, ZNF827, NDUFV3, SLC7A6OS, SLC39A4, NQO2, CCDC74B, MIEN1, PAX8, AKAP7, SGCE, FADS1, SPC24, INPP5J, RAB26, SLC25A26, NME7, CERT1, ACAD8, MCMDC2,
SAMHD1, PTOV1, CCDC106, ETFRF1, NCAPD3, ERCC1, ACBD6, THBS3, CYFIP1, MFSD11, GABRP, CTSA, ITGA7, PIWIL4, SPTAN1, AKT3, ZNF771, MRPS18C, TAB3, TFPI, TMED1, IFT20, RUVBL1, NPAP1, ABHD8,
GARIN5A, EEF2KMT, NPEPL1, PINK1, PRSS12, HEXB, GCNT1, PIGL, ACP4, H2BC15, SMARCA2, H4C9, PDPR, LAMA5, RBIS, KMO, KRR1, PHYKPL, ENPP1, P2RY11, ITGB1BP1, CLVS1, KCNJ6, LAMA3, NOXO1,
KRT8, EFR3B, SPON2, CLU, RNF123, FSIP2, SLC15A3, PNPLA2, OTUD4, BTLA, CASKIN1, UTS2, RFC5, CD37, EFHC1, MXD3, WDR55, SMARCB1, MLLT6, SLC46A1, FEZF1, MROH1, MTRFR, TSPAN31, FUZ

Decreased expression (100):
- TPSG1 (tryptase gamma 1)
- SELENOP (selenoprotein P)
- CDHR5 (cadherin related family member 5)
- TCFL5 (transcription factor like 5)
- SLC19A1 (solute carrier family 19 member 1)
- NME6 (NME/NM23 nucleoside diphosphate kinase 6)
- ALPG (alkaline phosphatase, germ cell)
- IL3RA (interleukin 3 receptor subunit alpha)
- ALPP (alkaline phosphatase, placental)
- CSNK1D (casein kinase 1 delta)
- ERVH48-1 (endogenous retrovirus group 48 member 1, envelope)
- NDUFS7 (NADH:ubiquinone oxidoreductase core subunit S7)
- MYL9 (myosin light chain 9)
- KNDC1 (kinase non-catalytic C-lobe domain containing 1)
- IRF7 (interferon regulatory factor 7)
- SLC26A1 (solute carrier family 26 member 1)
- TTN (titin)
- ITGB3BP (integrin subunit beta 3 binding protein)
- CEACAM1 (CEA cell adhesion molecule 1)
- DLGAP4 (DLG associated protein 4)
- BMP8A (bone morphogenetic protein 8a)
- SLC9A3 (solute carrier family 9 member A3)
- EIF2AK3 (eukaryotic translation initiation factor 2 alpha kinase 3)
- SEMA3E (semaphorin 3E)
- BRAT1 (BRCA1 associated ATM activator 1)
- FSIP1 (fibrous sheath interacting protein 1)
- SIK2 (salt inducible kinase 2)
- BLCAP (BLCAP apoptosis inducing factor)
- TMEM80 (transmembrane protein 80)
- FXYD1 (FXYD domain containing ion transport regulator 1)
- CYP19A1 (cytochrome P450 family 19 subfamily A member 1)
- MTMR10 (myotubularin related protein 10)
- GABPB1 (GA binding protein transcription factor subunit beta 1)
- JAKMIP2 (janus kinase and microtubule interacting protein 2)
- LMNTD2 (lamin tail domain containing 2)
- TSBP1 (testis expressed basic protein 1)
- MYH16 (myosin heavy chain 16)
- CDK15 (cyclin dependent kinase 15)
- MMP24OS (MMP24 opposite strand)
- CRHR2 (corticotropin releasing hormone receptor 2)
- TNFRSF25 (TNF receptor superfamily member 25)
- LRRN3 (leucine rich repeat neuronal 3)
- SCGB3A2 (secretoglobin family 3A member 2)
- SETMAR (SET and mariner transposase domain methyltransferase)
- ANKFY1 (ankyrin repeat and FYVE domain containing 1)
- MROH5 (maestro heat like repeat family member 5 (gene/pseudogene))
- SPINK8 (serine peptidase inhibitor Kazal type 8 (putative))
- ZNF562 (zinc finger protein 562)
- KCNT1 (potassium sodium-activated channel subfamily T member 1)
- COL20A1 (collagen type XX alpha 1 chain)
- COMMD9 (COMM domain containing 9)
- FLNB (filamin B)
- FSCN1 (fascin actin-bundling protein 1)
- SERINC4 (serine incorporator 4)
- SHOC1 (shortage in chiasmata 1)
- COL6A1 (collagen type VI alpha 1 chain)
- RASGRP1 (RAS guanyl releasing protein 1)
- MTA3 (metastasis associated 1 family member 3)
- PLXNB3 (plexin B3)
- EPAS1 (endothelial PAS domain protein 1)
- ANO8 (anoctamin 8)
- PERM1 (PPARGC1 and ESRR induced regulator, muscle 1)
- FAM20A (FAM20A golgi associated secretory pathway pseudokinase)
- TIPE3 (TNF alpha induced protein 8 like 3)
- KIAA1614 (KIAA1614)
- MSH2 (mutS homolog 2)
- TMEM255B (transmembrane protein 255B)
- LRRTM3 (leucine rich repeat transmembrane neuronal 3)
- KLHDC4 (kelch domain containing 4)
- MUC5B (mucin 5B, oligomeric mucus/gel-forming)
- FILIP1L (filamin A interacting protein 1 like)
- FRMD5 (FERM domain containing 5)
- ADRA2C (adrenoceptor alpha 2C)
- TSPAN11 (tetraspanin 11)
- HGF (hepatocyte growth factor)
- FHIP2B (FHF complex subunit HOOK interacting protein 2B)
- PALLD (palladin, cytoskeletal associated protein)
- DNAJC17 (DnaJ heat shock protein family (Hsp40) member C17)
- COL10A1 (collagen type X alpha 1 chain)
- DDX6 (DEAD-box helicase 6)
- NTSR1 (neurotensin receptor 1)
- COL9A3 (collagen type IX alpha 3 chain)
- RIPOR1 (RHO family interacting cell polarization regulator 1)
- PLXDC1 (plexin domain containing 1)
- PCDHA4 (protocadherin alpha 4)
- ZNF391 (zinc finger protein 391)
- SLC26A9 (solute carrier family 26 member 9)
- ASPN (asporin)
- MLF2 (myeloid leukemia factor 2)
- KCTD2 (potassium channel tetramerization domain containing 2)
- HSD17B2 (hydroxysteroid 17-beta dehydrogenase 2)
- GRM6 (glutamate metabotropic receptor 6)
- ALDH3B1 (aldehyde dehydrogenase 3 family member B1)
- RUNX2 (RUNX family transcription factor 2)
- DENND3 (DENN domain containing 3)
- CYP4A22 (cytochrome P450 family 4 subfamily A member 22)
- GPR155 (G protein-coupled receptor 155)
- A2M (alpha-2-macroglobulin)
- ERVW-1 (endogenous retrovirus group W member 1, envelope)
- INSYN2A (inhibitory synaptic factor 2A)

Gene list: Perturb_8781_KO_DNMT3A/DNMT3B_SRP186642
KO perturbation targeting DNMT3A/DNMT3B in HUES64(ESCs) cell line (Study accession: SRP186642) (PerturbAtlas)
